Organism: Homo sapiens
Source: Harmonizome dataset CMAP Signatures of Differentially Expressed Genes for Small Molecules
Set type: small molecule perturbation
Association: gene-small molecule associations by differential expression of gene following small molecule perturbation
Measurement: gene expression by microarray

Increased expression (99):
- ABCC6 (ATP binding cassette subfamily C member 6)
- ACVR1B (activin A receptor type 1B)
- ADPRH (ADP-ribosylarginine hydrolase)
- APOM (apolipoprotein M)
- ATF5 (activating transcription factor 5)
- ATP2B4 (ATPase plasma membrane Ca2+ transporting 4)
- BMP1 (bone morphogenetic protein 1)
- BTN3A2 (butyrophilin subfamily 3 member A2)
- CAMKK2 (calcium/calmodulin dependent protein kinase kinase 2)
- CAMTA1 (calmodulin binding transcription activator 1)
- CASP2 (caspase 2)
- CDK2 (cyclin dependent kinase 2)
- CELF2 (CUGBP Elav-like family member 2)
- CHGA (chromogranin A)
- CNTNAP2 (contactin associated protein 2)
- COL14A1 (collagen type XIV alpha 1 chain)
- COMMD4 (COMM domain containing 4)
- DCTN2 (dynactin subunit 2)
- DDX51 (DEAD-box helicase 51)
- DHRS7 (dehydrogenase/reductase 7)
- DLX5 (distal-less homeobox 5)
- DNPEP (aspartyl aminopeptidase)
- DUSP1 (dual specificity phosphatase 1)
- ENPEP (glutamyl aminopeptidase)
- ETV1 (ETS variant transcription factor 1)
- EVI2A (ecotropic viral integration site 2A)
- FAM234B (family with sequence similarity 234 member B)
- FGF12 (fibroblast growth factor 12)
- FLJ42627 (uncharacterized LOC645644)
- FLVCR2 (FLVCR choline and putative heme transporter 2)
- FMO5 (flavin containing dimethylaniline monoxygenase 5)
- FMOD (fibromodulin)
- FOXN3 (forkhead box N3)
- FUT3 (fucosyltransferase 3 (Lewis blood group))
- GATM (glycine amidinotransferase)
- GLP1R (glucagon like peptide 1 receptor)
- GLUL (glutamate-ammonia ligase)
- HOXC5 (homeobox C5)
- HPS1 (HPS1 biogenesis of lysosomal organelles complex 3 subunit 1)
- HTR6 (5-hydroxytryptamine receptor 6)
- IFT27 (intraflagellar transport 27)
- IFT70A (intraflagellar transport 70A)
- IL1RN (interleukin 1 receptor antagonist)
- IL6R (interleukin 6 receptor)
- IRS2 (insulin receptor substrate 2)
- ITPR2 (inositol 1,4,5-trisphosphate receptor type 2)
- KRT6A (keratin 6A)
- LAMC2 (laminin subunit gamma 2)
- MAB21L1 (mab-21 like 1)
- MON2 (MON2 regulator of endosome-to-Golgi trafficking)
- MPPE1 (metallophosphoesterase 1)
- MRPL20 (mitochondrial ribosomal protein L20)
- MT1F (metallothionein 1F)
- MT1H (metallothionein 1H)
- MT1HL1 (metallothionein 1H like 1)
- MT1X (metallothionein 1X)
- MUC8 (mucin 8)
- MYCL (MYCL proto-oncogene, bHLH transcription factor)
- MYO7A (myosin VIIA)
- NAV2 (neuron navigator 2)
- NCBP1 (nuclear cap binding protein subunit 1)
- NNMT (nicotinamide N-methyltransferase)
- NPC1 (NPC intracellular cholesterol transporter 1)
- OCM2 (oncomodulin 2)
- PARVA (parvin alpha)
- PGP (phosphoglycolate phosphatase)
- PKLR (pyruvate kinase L/R)
- PLK4 (polo like kinase 4)
- PMS2P3 (PMS1 homolog 2, mismatch repair system component pseudogene 3)
- POM121L2 (POM121 transmembrane nucleoporin like 2)
- PRB1 (proline rich protein BstNI subfamily 1)
- RGS12 (regulator of G protein signaling 12)
- ROR2 (ROR family WNT receptor 2)
- RUNX1 (RUNX family transcription factor 1)
- S100A13 (S100 calcium binding protein A13)
- SCARB1 (scavenger receptor class B member 1)
- SCNN1A (sodium channel epithelial 1 subunit alpha)
- SELENOP (selenoprotein P)
- SNAI2 (snail family transcriptional repressor 2)
- SOCS3 (suppressor of cytokine signaling 3)
- SPON1 (spondin 1)
- STK16 (serine/threonine kinase 16)
- STX7 (syntaxin 7)
- TECTA (tectorin alpha)
- TEKT2 (tektin 2)
- TFCP2L1 (transcription factor CP2 like 1)
- TGFBR1 (transforming growth factor beta receptor 1)
- THBS1 (thrombospondin 1)
- THPO (thrombopoietin)
- TLR2 (toll like receptor 2)
- TMEM231 (transmembrane protein 231)
- TNIK (TRAF2 and NCK interacting kinase)
- UAP1L1 (UDP-N-acetylglucosamine pyrophosphorylase 1 like 1)
- UTP18 (UTP18 small subunit processome component)
- XRCC6 (X-ray repair cross complementing 6)
- ZC3H7B (zinc finger CCCH-type containing 7B)
- ZHX3 (zinc fingers and homeoboxes 3)
- ZNF41 (zinc finger protein 41)
- ZNF76 (zinc finger protein 76)

Decreased expression (100):
- FAAP100 (FA core complex associated protein 100)
- MYO1D (myosin ID)
- PACS1 (phosphofurin acidic cluster sorting protein 1)
- PRSS12 (serine protease 12)
- LRRK1 (leucine rich repeat kinase 1)
- CEP170B (centrosomal protein 170B)
- IBA57 (iron-sulfur cluster assembly factor IBA57)
- ITGB7 (integrin subunit beta 7)
- DNAI4 (dynein axonemal intermediate chain 4)
- NTSR1 (neurotensin receptor 1)
- ASPSCR1 (ASPSCR1 tether for SLC2A4, UBX domain containing)
- LRP3 (LDL receptor related protein 3)
- HDAC5 (histone deacetylase 5)
- CCDC198 (coiled-coil domain containing 198)
- PRKRIP1 (PRKR interacting protein 1)
- LOC257152
- NDE1 (nudE neurodevelopment protein 1)
- IL1B (interleukin 1 beta)
- NPIPB15 (nuclear pore complex interacting protein family member B15)
- KIAA0894
- MYLIP (myosin regulatory light chain interacting protein)
- HSPB6 (heat shock protein family B (small) member 6)
- FBXO2 (F-box protein 2)
- IFITM1 (interferon induced transmembrane protein 1)
- LIME1 (Lck interacting transmembrane adaptor 1)
- IL36RN (interleukin 36 receptor antagonist)
- MBL1P (mannose binding lectin 1, pseudogene)
- GPX2 (glutathione peroxidase 2)
- CENPO (centromere protein O)
- P3H4 (prolyl 3-hydroxylase family member 4 (inactive))
- SIX1 (SIX homeobox 1)
- FAM13C (family with sequence similarity 13 member C)
- FLT4 (fms related receptor tyrosine kinase 4)
- ADAM23 (ADAM metallopeptidase domain 23)
- NOL6 (nucleolar protein 6)
- TUBA3D (tubulin alpha 3d)
- ADAM2 (ADAM metallopeptidase domain 2)
- MINDY3 (MINDY lysine 48 deubiquitinase 3)
- VWA1 (von Willebrand factor A domain containing 1)
- UBTD1 (ubiquitin domain containing 1)
- CCDC106 (coiled-coil domain containing 106)
- ZFHX3 (zinc finger homeobox 3)
- RIBC2 (RIB43A domain with coiled-coils 2)
- LPAR4 (lysophosphatidic acid receptor 4)
- RNPEPL1 (arginyl aminopeptidase like 1)
- ERMAP (erythroblast membrane associated protein (Scianna blood group))
- CNKSR1 (connector enhancer of kinase suppressor of Ras 1)
- GRAMD1C (GRAM domain containing 1C)
- FBXL7 (F-box and leucine rich repeat protein 7)
- NAG18
- TUBA4B (tubulin alpha 4b)
- SNTG1 (syntrophin gamma 1)
- SERPINB2 (serpin family B member 2)
- CRMP1 (collapsin response mediator protein 1)
- HOXA7 (homeobox A7)
- ARHGEF1 (Rho guanine nucleotide exchange factor 1)
- CISH (cytokine inducible SH2 containing protein)
- RELB (RELB proto-oncogene, NF-kB subunit)
- KCNN1 (potassium calcium-activated channel subfamily N member 1)
- MAP1S (microtubule associated protein 1S)
- ZNF426 (zinc finger protein 426)
- ARHGEF26 (Rho guanine nucleotide exchange factor 26)
- PKD2L2 (polycystin 2 like 2, transient receptor potential cation channel)
- KRT34 (keratin 34)
- GMPR (guanosine monophosphate reductase)
- PAK3 (p21 (RAC1) activated kinase 3)
- GLDC (glycine decarboxylase)
- IFIT3 (interferon induced protein with tetratricopeptide repeats 3)
- CDHR2 (cadherin related family member 2)
- ANXA10 (annexin A10)
- TDRD3 (tudor domain containing 3)
- SH2D2A (SH2 domain containing 2A)
- RAG2 (recombination activating 2)
- PCDH12 (protocadherin 12)
- KATNIP (katanin interacting protein)
- OBSCN (obscurin, cytoskeletal calmodulin and titin-interacting RhoGEF)
- PDK4 (pyruvate dehydrogenase kinase 4)
- IRAK4 (interleukin 1 receptor associated kinase 4)
- KIRREL1 (kirre like nephrin family adhesion molecule 1)
- ELSPBP1 (epididymal sperm binding protein 1)
- HOOK1 (hook microtubule tethering protein 1)
- IFI44L (interferon induced protein 44 like)
- SPTBN2 (spectrin beta, non-erythrocytic 2)
- FUZ (fuzzy planar cell polarity protein)
- RNF39 (ring finger protein 39)
- HDAC7 (histone deacetylase 7)
- FUT1 (fucosyltransferase 1 (H blood group))
- SCUBE3 (signal peptide, CUB domain and EGF like domain containing 3)
- OR2F1 (olfactory receptor family 2 subfamily F member 1)
- IRF2BP1 (interferon regulatory factor 2 binding protein 1)
- LHPP (phospholysine phosphohistidine inorganic pyrophosphate phosphatase)
- ARHGEF16 (Rho guanine nucleotide exchange factor 16)
- PDE6C (phosphodiesterase 6C)
- PRAMEF10 (PRAME family member 10)
- FRS3 (fibroblast growth factor receptor substrate 3)
- GTF2A1 (general transcription factor IIA subunit 1)
- NEUROD1 (neuronal differentiation 1)
- MILR1 (mast cell immunoglobulin like receptor 1)
- ZNF574 (zinc finger protein 574)
- DSPP (dentin sialophosphoprotein)

Gene set: betamethasone-6728
